Set: A549 SIRTINOL 10UM 24H
Species: Homo sapiens
Database: Enrichr library Sciplex Drug Perturbation Signatures 2025
Set type: genes differentially expressed after treatment with a drug or compound
Resource: https://jaspar.elixir.no/

Up-regulated or higher (500):
RSF1, HSP90AA1, CENPK, MICU1, RPL38, SQSTM1, CEACAM6, TMCO1, DIP2C, SMU1, SFTPA2, BSG, AFG2A, HSPA1A, FBXW8, STX8, KIF5B, TPX2, SHTN1, CERT1, PIR, PRDX1, KANSL1, FUBP1, TDRD3,
PCSK5, TRIM56, ATP2B1, SLC52A2, LBR, ORAI2, PHAX, ACTG1, PGP, EDEM2, MTUS1, COL18A1, RABL6, TPM3, EPDR1, KIF14, ATRAID, SIL1, TGOLN2, PIK3CB, TMEM131, HUWE1, CTSC, RPS23, DHX9,
ECE1, RPS8, PRDM4, RPSA, ELOVL6, IGSF11, SMC3, HSPA9, MBTD1, OST4, CAMK2G, RHBDF2, ACTN4, PBX3, MYO19, OSGIN2, ATIC, NDUFS4, ERH, SNX17, SREBF1, ERI3, GAPDH, LARP1, DDOST,
ADGRG6, PBX1, DNAJC3, LRP8, SIPA1L3, PARP4, USP3, SRFBP1, BPNT2, MLLT3, MYRF, RHOBTB1, RFX3, NDUFS1, AHCYL1, ADGRA3, PCDHB16, ASPM, ACOD1, NOLC1, PUM3, ARHGAP35, MAP7, TUBA1B, PIEZO1,
TMED3, WDR45, PHRF1, COA1, RARRES1, SLC12A2, RACK1, EMC7, WASHC5, NUP62, AKR1C2, SHLD1, ATG7, FXYD5, PCDH9, PDLIM5, RBM3, B4GALT4, TMBIM6, ALDH3A1, CDH17, CTCF, SKIL, NCAPD2, ARID1B,
ESD, RPS16, ZNF782, ZFHX3, CAPNS1, ANKRD11, AREG, CENPB, USP14, ARHGAP18, TSPAN14, CMIP, SBF2, CLSPN, MSH2, COX6A1, SIK3, EML4, NRG4, GET3, RAB10, ATP11C, SEC31A, EEFSEC, CCT7,
EXT1, FZR1, FTH1, ATAD5, SETD2, MZT2B, PFN1, THADA, NAA25, PLCXD3, TIMELESS, PLEKHB2, SLC41A2, CORO1C, THRAP3, SYNGR2, DNAJC22, CDC25B, AKAP9, RNF213, PPIB, SLC7A11, ATP8B1, VIM, RBBP7,
SH3PXD2B, CCAR1, ASAP1, OGT, ZNF507, SGCD, MTHFD1, AOPEP, OSBPL10, HMG20A, SELENOI, GLRX3, SUB1, ALDH1A1, WAPL, MRPL13, CAVIN1, CCND1, ATRN, CDC123, RPS6, HACD3, CALM1, MAP7D1, TALDO1,
SMG1, GGNBP2, WDR43, YLPM1, ZSCAN5A, SLC38A9, CCT3, RBMS1, IMMP2L, AUP1, LRIF1, DIDO1, MYLK, KMT2C, RRBP1, PHACTR2, PHTF2, KRT19, RTN3, METTL15, ECT2, SERPINB6, EEF1D, CLASRP, PLEC,
SLC22A3, EIF2AK1, YAF2, BZW1, TESC, ABHD17B, CDK5RAP2, DECR1, RNASE12, AKR1C3, NUP98, CUEDC1, AVEN, KMT2A, RPL7, ATL3, ZNF282, NUMB, RDH11, MKI67, PPP4R3A, PLP2, P4HA1, CIRSR, NRCAM,
UBA52, LRPPRC, CEMIP2, RPS7, SS18, CEP55, PLEKHA5, LRP5, RNF43, CALM2, CMTM8, CCDC47, PSIP1, ABTB3, SMARCA4, CHD6, DNAAF5, LONP2, CCDC97, TPR, NACC2, SLC39A14, TSR1, PACS2, CLNS1A,
IPMK, NCOR2, NUCKS1, VCAN, ITGB1, LHFPL2, NQO1, CLIP1, GNAQ, MINK1, UPF1, SIN3A, U2SURP, PTMA, AHNAK2, ELP4, NRG2, RPLP2, ARPC2, KCTD15, SCMH1, CYRIB, LDHA, CENPF, H1-10,
ZCCHC7, YEATS2, GSE1, ADD3, RTN4, CCNI, KRT8, KPNA2, SLCO3A1, AKR1B10, POLE2, TRIM9, ECPAS, OPA3, LY6E, TUBB, HMGA2, ASPH, ANP32A, CENPE, CCT4, KATNBL1, BCLAF1, SUPT6H, UIMC1,
PKP4, ATP2A2, SAP30BP, TPI1, KRT18, PLS3, RPS3, PPP6R3, RPL19, NOP56, GLIS3, TMX1, RPL27A, MPHOSPH6, TPT1, TFRC, ARHGEF11, NDUFB7, IL1R1, GPSM2, FOXM1, DENR, CPLX2, KRT7, KIF18B,
ACSL3, S100A10, NUP54, S100A6, SEC61A1, ATG10, PALLD, GSK3B, SUCLG1, ACACA, TRIP4, TM4SF18, RALGAPA1, HACD2, PAFAH1B3, GPX2, TGFBRAP1, EHD1, ROBO1, SYT17, PPIA, NFIB, MRTO4, UBE3D, WDR62,
HNRNPUL1, LYPLA1, RPS2, HSP90B1, SLC3A2, HSPA8, MPZL1, RPS27A, ARL4C, HELLS, INO80, TPM2, CXXC1, MPG, GIPC1, DDX17, FTL, CBX5, RPLP0, NCOA3, MUSK, GNPDA1, PIGB, PRR11, ENO1,
FKBP14, HSPBP1, ZNF146, NDUFA2, APLP2, SDC1, EXOC4, PRKAR1B, ABCC2, FARS2, FNBP1L, FAT1, THOC2, EFNA5, ARPP19, SKIC3, TTF1, DIAPH1, PLAA, ZNF766, RPL27, CST3, FEZ2, SRSF7, TOP2A,
EMP2, MARCKS, MGST1, BDP1, PHGDH, TLE1, SAP130, RERE, SLC19A1, CA12, VEZT, GSR, PSMA1, RPTOR, MIS18BP1, LARGE1, NUP93, CEP128, RPS29, MBNL1, DHCR7, RPS25, CSDE1, NLN, PRRC2C,
DCBLD2, PABPC1, SH3KBP1, CKS2, RPL8, KTN1, NUBP2, TPM4, TMPO, GPATCH1, SIPA1L2, EIF5AL1, LMBR1, ANLN, CEP152, ITGAV, ILF2, NPAT, SMC5, EFTUD2, TBC1D22A, ADNP, HSP90AB1, LDHB, PSMD7,
ZMYM4, IGF2BP1, HSPB1, XRCC5, RPS4X, DNMT1, TRIM37, RPLP1, EPS15, PHB2, PSMA5, NUP58, AURKA, NR4A1, RAB28, APIP, GANAB, TXN2, ARHGAP11B, CACNB4, COXFA4, CDV3, EPB41L1, LAMTOR4, VKORC1L1

Down-regulated or lower (499):
LRBA, PDIA4, PLCB4, IGF2BP3, PDE8A, PKD1L2, CHPT1, SLC25A37, AFF4, CPEB4, ZMYM2, RAPGEF2, TRAP1, DST, PDIA3, KCNT2, GBE1, UBE3C, RHEB, HERC4, MAPK6, ITCH, HIP1, TCP11L1, NEK1,
USP34, SLC38A2, SOS1, LRRFIP1, BTG1, SLC4A7, JAK1, NFIA, LRSAM1, PRMT3, CAMKMT, PHF21A, SEMA3C, TEAD1, SLC11A2, COL4A5, MED13L, KIAA0930, ARID1A, SGMS2, EVL, RASAL2, PRKCSH, GCC2, CD55,
SMIM14, PCMTD1, SERF2, UBE2K, FBXO11, IQGAP2, FBXL17, TMEM41B, LRP1B, BICC1, SEC24A, MAPK9, MAGED1, NCOA1, TMOD3, PTEN, COPA, LTBP1, CNNM2, ERC2, LYRM4, CACNA1D, GPATCH8, KCNJ14, LDLRAD4,
S100A4, MISP, ATRX, NRG1, NCOA7, REV3L, DIP2B, ATP13A1, ARHGEF2, LGSN, SPAST, MAN2C1, MYO18A, PARD3, EPAS1, PACS1, SOCS6, PRICKLE2, NR4A2, SERINC5, PAQR5, MYO9A, TTC6, ABTB2, SPATS2,
ANKRD27, JUP, GON4L, BMPR1B, TOP6BL, NUCB1, NR1D2, TNRC6B, NINL, IARS1, IBTK, NPLOC4, CDC25C, CELF1, ATE1, ZNF48, VCP, CYP24A1, NFAT5, EP400, MUC5AC, SLC35B4, RNF115, OSMR, ZBTB20,
SNX25, REL, TNPO2, METTL16, TBL1X, MAP4K4, FCGBP, HDAC8, SRSF10, DOCK4, MEF2D, RSPO3, CLU, RAP1GAP2, CACNA2D1, THSD4, WASL, ARHGAP26, NFATC3, PLD3, PHLDB2, ARHGAP24, ANTXR1, CDC42BPA, TBX18,
CSGALNACT1, AHCYL2, USP8, ITGA3, MDM2, GNA12, UNC13B, N4BP2L2, THSD7A, CCNY, YWHAQ, CBR4, NT5C2, ZNF566, IGFBP4, BRD4, ZC3HAV1, TANC2, SETD7, PRKCA, ATF7IP2, BIRC6, KYNU, CAPRIN1, TNFAIP8,
GOLPH3L, CD46, OXSR1, ZNF516, PAPPA, SERPINA2, PPP2R5E, IL15, PRNP, ARID4B, HSPA5, TFPI, GPRC5A, FAM117B, PIP4K2A, TMEM117, PDE4B, ARFGEF2, TULP4, MED13, JMJD1C, AKAP13, MAP2K7, RBM20, STAU1,
MYO1E, INPP4B, UBE2R2, ACSL4, PPM1D, SHISA5, PSMD12, USO1, WDFY3, COQ10B, ATXN2, OSBPL3, XPR1, NBEA, LRP12, RILPL1, CCDC91, ANKAR, CENPP, KIAA0586, BLTP2, KIFC3, PTGR1, CLIP4, CP,
CLASP1, ERRFI1, ANKRD28, PAWR, SSH2, TRIO, AKR1C1, LIMCH1, GGA2, RSL1D1, MAML3, SLC12A6, PTPN12, INPP4A, PPARA, DNAJC16, GOLM1, WDFY2, EXOC6B, SHLD2, TAOK1, ADAM10, CDC42BPB, NUAK1, TP53,
PDCD4, AFTPH, LPP, FOCAD, FBXW4, TNFSF15, KANK1, BCL2L1, ANKRD17, SNX13, SETBP1, PDE10A, PSMA3, MAVS, AP2A2, FOXP1, ACACB, GNB5, PGM2L1, MORF4L1, PON2, MAP3K2, GPATCH2, RASA2, AKAP12,
PIK3C2A, HSPG2, MTA3, CPEB3, CPNE8, SYNGAP1, CD63, HOXB3, FLNB, TYW5, EIF4G3, RPH3AL, CCSER2, SEZ6L2, PRKD2, FRMD5, NF1, PATJ, GIGYF2, EVA1C, NSRP1, ARGLU1, NTN4, BPTF, PCED1B,
KLF6, RBM6, GRAMD1B, HEATR5B, NRAS, XRN1, UBR5, ST3GAL1, CAPZB, SIDT1, RNF145, PRPF8, FBXL20, PDE4D, YWHAG, TENT4B, NR6A1, FKBP2, CUX1, USP36, PICALM, RAD51B, TGFBR3, GDI2, MFSD6,
AP3B1, CSTPP1, STAT3, PLCB1, LGR4, DHRS3, LINGO2, CAMK1D, EHBP1, RAI1, SEPTIN9, DERL1, RPL7L1, CDK13, CYB5B, DCAF7, SMG9, ENOSF1, PLPP1, ZNF207, TGFBI, EBF1, ABCC4, TCF20, CNTNAP3B,
SNAP25, SLC35F3, TK1, SRGAP1, BICD1, APBB2, TNPO1, HEATR5A, KRT81, CRTC3, ZBTB35, SEC63, NAMPT, C5, ARL15, UBL4A, ZBTB38, ZC3H13, ASCC3, HLTF, MKLN1, DNAJC1, ARIH1, GRAMD1A, RAPH1,
DYNC1LI2, ATP5MC2, FADS2, FASN, ATP5F1B, TOM1L2, NCOR1, TIMM17A, FRMD3, SCAF8, MUC5B, UBR3, SPG7, PRKCI, LUC7L, HMGCS1, BRD2, SLC7A5, DOCK5, RORA, AKT3, PRPF39, MLPH, CHORDC1, ACBD6,
GRN, SGPP1, REV1, AGAP1, LPGAT1, LAMB1, FAM20B, LANCL1, LCLAT1, FGD6, RNASE1, FAM13A, VASP, PTPRM, RAB31, CLTC, DTD1, RBL1, STXBP5, ABCC3, GALK2, UNC13A, PHAF1, ARHGAP21, SPATA17,
PKN2, IER3, MAML2, HDLBP, HADHA, ARMH3, CFH, SEPTIN10, ARHGEF28, RBM47, CCNYL1, SLA2, CHLSN, SIPA1L1, KPNA6, GEN1, GULP1, UBE2H, STRN3, CKAP4, EIF4G2, GAB2, CNNM1, APP, MIA3,
RBFOX3, EYA4, KMT5B, GPC6, RGS3, ZBTB1, MACROD2, CATSPERB, EIF2A, ARL5B, PSD3, ARHGAP32, RAB1A, SLC23A1, GRB2, PLAUR, TACC2, GPCPD1, COX5A, OGA, EGLN1, PTPRS, TAF2, PER2, ZSWIM6,
KCNH8, TP63, MAP2K5, ANXA1, IST1, TRAF3, CNTN1, BCL7A, MAP3K14, CAMK2D, TGFB1, INTS6, GPATCH2L, GSPT1, FHIT, TACC1, LAPTM4B, TGFB2, SMAD2, INTS7, TTC28, SUMF1, TBC1D8, RAB6A
